Organism: Homo sapiens
Source: Enrichr library LINCS L1000 Chem Pert
Set type: genes differentially expressed after treatment with a drug or compound
Resource: https://clue.io/

Up-regulated or higher (107):
AASS, ADAMTS7, AKR1B1, ANGPTL2, ANXA4, APBA1, AQP1, ARHGAP32, ARHGAP35, ARIH1, ASMT, ATAD3A, ATG3, ATP2B4, ATP5F1D, ATP6V0E2, ATXN7L1, BCAM, BCLAF1, BET1, BTF3, C11orf71, CA4, CACNB1, CALU,
CARMIL1, CASKIN2, CCDC59, CD3G, CD4, CDC40, CENPS, CEP76, CEP85, CHD8, CHRNG, CISD1, CLDN15, COPS7A, COQ8A, CTRL, CYLD, CYP2A7, CYP3A7, CYP51A1, DAP, DCTD, DDIT4, DDX10, DENND2D,
DKK3, EDA, EN1, ERAP1, EXOC3, FAM149B1, FGF5, FLOT1, FUS, FUT7, FZD8, GHITM, GJB1, GOLPH3L, HCN2, HDAC6, HEMK1, HNRNPAB, HNRNPL, HOMER2, IFNA2, IGSF9B, IKBKE, JADE2, JPT2,
KIF5C, LGI1, NALF2, NOL3, NOSIP, PAN2, PHGDH, PLCB3, PMS2P5, PPP2R5A, PRCP, PRKAR1A, PRKAR1B, PSMD10, RAC2, RASGRF1, REEP5, RNF167, SEC23A, SH3BP5, SKIC2, SLC14A2, SLC35A1, SMNDC1, STAMBP,
TMCO1, TOMM70, UTP14A, WASHC3, XPNPEP1, XPO7, ZWINT

Down-regulated or lower (66):
- BZW1 (basic leucine zipper and W2 domains 1)
- SMYD3 (SET and MYND domain containing 3)
- CDK10 (cyclin dependent kinase 10)
- SGF29 (SAGA complex associated factor 29)
- HUS1 (HUS1 checkpoint clamp component)
- AGER (advanced glycosylation end-product specific receptor)
- DTL (denticleless E3 ubiquitin protein ligase adapter)
- FLAD1 (flavin adenine dinucleotide synthetase 1)
- MAPKAPK5-AS1 (MAPKAPK5 antisense RNA 1)
- OSER1 (oxidative stress responsive serine rich 1)
- LDAH (lipid droplet associated hydrolase)
- ADK (adenosine kinase)
- NKAPD1 (NKAP domain containing 1)
- OR7C1 (olfactory receptor family 7 subfamily C member 1)
- CHCHD7 (coiled-coil-helix-coiled-coil-helix domain containing 7)
- HSPH1 (heat shock protein family H (Hsp110) member 1)
- ECEL1 (endothelin converting enzyme like 1)
- COPS7B (COP9 signalosome subunit 7B)
- APEH (acylaminoacyl-peptide hydrolase)
- COPS8 (COP9 signalosome subunit 8)
- AAMDC (adipogenesis associated Mth938 domain containing)
- SLCO5A1 (solute carrier organic anion transporter family member 5A1)
- CRISP3 (cysteine rich secretory protein 3)
- CDK4 (cyclin dependent kinase 4)
- SYNRG (synergin gamma)
- NRG1 (neuregulin 1)
- CTNNA1 (catenin alpha 1)
- CYP2E1 (cytochrome P450 family 2 subfamily E member 1)
- ING1 (inhibitor of growth family member 1)
- COL4A3 (collagen type IV alpha 3 chain)
- AGGF1 (angiogenic factor with G-patch and FHA domains 1)
- CALD1 (caldesmon 1)
- CEP57 (centrosomal protein 57)
- DBR1 (debranching RNA lariats 1)
- EML3 (EMAP like 3)
- COL11A2 (collagen type XI alpha 2 chain)
- KNL1 (kinetochore scaffold 1)
- CNMD (chondromodulin)
- TLR4 (toll like receptor 4)
- EID1 (EP300 interacting inhibitor of differentiation 1)
- NR0B1 (nuclear receptor subfamily 0 group B member 1)
- IGFBP1 (insulin like growth factor binding protein 1)
- IFNA10 (interferon alpha 10)
- MELK (maternal embryonic leucine zipper kinase)
- GRK6 (G protein-coupled receptor kinase 6)
- HFE (homeostatic iron regulator)
- CENPC (centromere protein C)
- INF2 (inverted formin 2)
- TRAP1 (TNF receptor associated protein 1)
- IGFALS (insulin like growth factor binding protein acid labile subunit)
- TMEM267 (transmembrane protein 267)
- DNAJB1 (DnaJ heat shock protein family (Hsp40) member B1)
- KLHL22 (kelch like family member 22)
- IGHM (immunoglobulin heavy constant mu)
- EPAS1 (endothelial PAS domain protein 1)
- DBP (D-box binding PAR bZIP transcription factor)
- COPB2 (coat protein complex I subunit beta 2)
- PLPBP (pyridoxal phosphate binding protein)
- FEZ2 (fasciculation and elongation protein zeta 2)
- ARHGDIA (Rho GDP dissociation inhibitor alpha)
- IGF2R (insulin like growth factor 2 receptor)
- CTTN (cortactin)
- IFI44L (interferon induced protein 44 like)
- PHC1 (polyhomeotic homolog 1)
- MAPRE3 (microtubule associated protein RP/EB family member 3)
- SCYL3 (SCY1 like pseudokinase 3)

Set: CPC006 HEPG2 6H-emetine dihydrochloride hydrate (74)-0.63
